Organism: Homo sapiens
Source: Enrichr library L1000 Kinase and GPCR Perturbations
Set type: genes differentially expressed after knockdown, knockout, mutation or overexpression of the named gene
Resource: https://clue.io/

Up-regulated or higher (300):
VIPR2, HCRTR1, FAM110D, S1PR2, CRX, MYL7, TUB, GEMIN7, IRGC, GCM2, DLGAP1, GPATCH3, GJA9, DIO3, XCR1, WAS, MLST8, SMIM2, TRIM17, TSKS, RAB4B, CCIN, ATP6V1D, THBS3, CHRNE,
FN3K, ZNF771, KCNAB3, TAF6L, RBMXL2, SOX14, RNF2, POU6F1, HTR7P1, PODXL2, POLG, COPS8, IFNA16, OTOR, TRGV5, SLC14A2, PDX1, DHX57, BCL2L10, IMPG2, HOXD9, CHRD, SOX30, ULBP1, SNAPC2,
WDR74, PSD, KCNE1, GPR135, ST8SIA2, LINC00588, ETV2, MUSK, FAM182B, HIF3A, NKX2-8, LRAT, KCNC2, SLC9A1, BRSK2, SLC13A2, LINC00837, ASIC3, YJU2, HYDIN, NYX, VENTXP1, MAP2K5, WNT1, IFNA17,
GDF15, PLCL2, ZBTB32, FOXL1, OGFOD2, PCDHA10, UBE2D1, OTUD7B, LILRA5, HYAL4, SSX5, HAND2, LOC100130741, PIK3R2, LRRC37BP1, RELB, RRAGB, SEC14L4, SH3BP1, MYO7B, THRA, TRIM62, SACK1E, LHX5, BLZF1,
SNAPC5, SLC49A3, IKZF4, LRTM1, ATXN2L, MLL4, GRIP1, AOC4P, UTF1, PIWIL2, NIN, MAPKAPK5, CAPN10, CAPN15, TFCP2, PPY2P, PCNX1, C2CD2L, CHST8, AKIRIN2-AS1, SHH, IGH, NOX5, ADGB, NEU2,
TRAV8-3, ZBTB7C, CR1, PAX4, ADGRD2, ITPK1, AMELX, PLEKHH3, GSG1, PTAFR, HTR6, HEXA-AS1, AAK1, ADRA1B, HCN4, KIR2DS1, CDH18, TRAF6, SNX29, FOXB1, CDX2, SYNGR4, RXFP3, TRBC2, MYOG,
RND1, FSHB, CD300C, ZNF41, MYOD1, DNM2, PTPN22, TRIM3, C5AR2, H2AC15, THTPA, KAZALD1, CT62, ZBTB1, TRMT1, CLCN1, DDX28, SPEF1, CACNA1E, PRPS1L1, MCRS1, PRM2, OGFR, CUL3, VPS50,
NPPA, GDNF, TRIM46, SMPD1, TAOK2, ABCB9, KCNQ1, PI4KB, VILL, VSX1, IGF1R, FOXD3, SOCS3, CHRND, JAK3, PCDHA5, NOX3, PRMT8, SETDB1, TCN2, GPR31, WNT8B, TLX1, PILRA, TMEM121,
MED9, PIK3R4, BTN1A1, CACNB2, P2RX2, GRTP1, ISG20L2, TFIP11, TMCC2, RGSL1, KNL1, LOC100128640, PSORS1C1, TBL1Y, IGF2BP2, TMEM238L, CCDC33, METTL2B, HBEGF, GABRQ, PPP1R2C, DTNB, RPA4, PPARD, REST,
ATF7, TIMM44, PPP1R37, ARNT2, MAGEC3, DELEC1, BOK, SLC25A42, GLP1R, OR7E24, ZBTB7A, PRDM8, FOXO4, FOXC2, HGC6.3, FOXN1, ZBTB7B, IGF2-AS, APBB1, GPR32, SMARCD2, PCDHA2, SIGLEC7, PTPN21, CABP2,
CFTR, BBS9, CRY2, COL19A1, ZNHIT2, ANKS1B, NPY2R, COPE, LBX1, LTK, EPO, MVB12B, DDR1-DT, BRF1, GRIN2D, EFNA4, LAMA1, GUCY1A2, WDR25, GNL3LP1, FGF21, CCDC70, BRD7P3, UBXN6, PGK2,
LTB4R2, KIR3DX1, SPAG7, VAC14, IFNA10, OAZ3, BRAP, GET3, GPR25, RNF126P1, CYP11B2, STK11, ASCL2, TUBBP5, CPLX2, MYO10, DTX2, AMELY, SLC35C1, FAM106A, ENTPD2, CRYBA1, LFNG, INO80B, NEUROG3

Down-regulated or lower (300):
ABL2, ACAD10, ACR, ADAM22, ADM, AFF2, AKAP10, ALDOC, AMIGO2, ANGPT4, ANXA2P1, APBA1, APOOL, ARHGEF15, ARHGEF38, ARID4B, ATF2, ATF6B, AVPR2, BCAP29, BCL2, BICDL1, BIRC5, BMP10, BMP15,
BNIP3, BRAF, BRCA1, BTBD18, BTRC, BUB1, CA5B, CACNG5, CBL, CCDC30, CCNF, CDC25C, CDC27, CDH22, CDKL2, CDKL5, CENPI, CENPO, CEP250, CGGBP1, CHAT, CHRM4, CHRNA10, CNN2, CNOT6,
COL8A1, CPLANE1, CPN1, CPN2, CPT2, CREBZF, CROCC, CYP2U1, DARS2, DIPK2B, DKFZP434C153, DLX6, DNAH2, DNM1, DOCK9, DUS4L, EDA2R, EEF1AKMT2, ENY2, ESR1, EXOG, EXOSC2, FAM76A, FBXW11, FGF22,
FMO6P, FOXP3, FRMD8, GABPB1, GAD2, GAS8-AS1, GCNT4, GEMIN2, GFM1, GHR, GID4, GLI2, GML, GOSR2, GPR21, GPR37L1, GPR75, GRM6, GUCA1B, GYG2, H1-6, H2AP, H4C1, HEMK1, HFE,
HNRNPD, HRH3, HSDL2, HSPA12A, HTR3B, HTT, IL19, IL1RAPL2, INCENP, IRGQ, ITGB1BP1, KCNA2, KCNJ9, KCNMB3, KIAA1654, KLF12, KMT2A, KMT2D, KRT35, KRT38, KRT83, KRTAP2-4, KSR1, LCOR, LIMK1,
LOC100093698, LOC100131532, LOC100294145, LOC100505870, LOC100506162, LOC100507164, LRRC40, LRRC42, LSAMP, LSS, MACF1, MAML3, MARCHF5, MAS1, MASP2, MBTPS2, MC5R, MCFD2, MCM3AP, MDC1, MED14, MIR622, MPZ, MRPS18B, MRTFA,
MST1, MST1L, MTOR, MTUS2, MYO15A, MYO19, N4BP3, NBR2, NCR1, NEK2, NOP14-AS1, NOP16, NPY4R, NR6A1, NSD2, NSD3, NTNG1, NUDT18, NUP188, OBP2A, OCLM, ODAD2, OR11A1, OR12D3, OR1A1,
OR1D2, OR1E1, OR1F1, OR1F2P, OR2H1, OR2S2, OR5I1, OR6A2, OR7A5, P2RX3, PACS1, PBX2, PCDHGA9, PCIF1, PDE1C, PDHA2, PGLYRP4, PHF3, PIN1P1, PLA2G1B, PLXNB3, PMS2P3, POLR1F, POU4F2, PPBPP2,
PRAMEF11, PRDM16, PRDM5, PREX2, PRR34, PSME4, PTGS2, PTPN1, QSER1, RAB11FIP3, RAD51B, RAPGEF3, RASGRF1, RBP3, RECQL5, RFC1, RFX3, RFXAP, RIF1, RNASEH2B, RNF185, ROBO4, RPL9, RPS14, RPS17,
RPS3A, RPS6, RUNX1, SAMD14, SCN10A, SCN7A, SEMA3G, SFXN1, SHOX, SIX6, SKP2, SLC12A4, SLC13A3, SLC13A4, SLC19A4P, SLC6A13, SMNDC1, SP2, ST7L, STRN, SYNJ2, TAAR3P, TAAR5, TACR1, TADA2A,
TAF9B, TAS2R13, TAS2R4, TEC, TEX13B, TIMELESS, TIMM9, TMPRSS5, TNFSF11, TNFSF18, TOP3A, TRAPPC14, TRHR, TRPC2, TRPC3, TRPM3, TRPM6, TSPO2, TTC21B, TTLL4, TUBB6, TUBB7P, TXLNG, UBE2C, ULK4,
UNKL, URB1, USP22, YIPF1, YY2, ZC3H13, ZC3H7B, ZCCHC4, ZKSCAN5, ZMYM3, ZMYM4, ZNF197, ZNF221, ZNF280B, ZNF287, ZNF343, ZNF444, ZNF480, ZNF507, ZNF609, ZNF614, ZNF835, ZSCAN2, ZSCAN26, ZXDB

Gene set: NRBP1 knockdown 96h HCC515
